Dysregulates Neighboring Galnt17 Auts2 GSE132684 1
Mus musculus, Enrichr library RNAseq Automatic GEO Signatures Mouse

Study: GSE132684
Set type: genes differentially expressed between conditions of a GEO RNA-seq study

Up-regulated or higher (250):
Cacna1h, Cnih2, Chst1, Fbxo41, Fbxo34, Sgsm2, Lmo7, Rab40b, Islr2, Adora1, Raver2, Khdrbs3, Camk2a, Aplp1, 1110065P20Rik, Neurod6, Sult4a1, Ksr1, Pcdh20, Nell2, Cpe, Pde2a, Mrtfa, Zfp365, Camkv,
Sipa1l1, Crip2, Kcnip2, Tspan7, Creg2, Dapk1, Chrm3, Sema3e, Enc1, Arhgdig, Camk1d, Sprn, Camkk1, Nsmf, Stx1a, Vxn, Itm2c, Snph, Plk2, Fhl2, R3hdm4, Ptk2b, Bcl11a, Pcsk2, Otub2,
Foxg1, Kalrn, Gas2l1, Fam81a, Pcdh1, Bok, Mrtfb, Uchl1, Neurl1b, Iqgap2, Gm10177, Synpo, Hrk, Erc2, Cacnb1, Gm10221, Myadm, Selenow, Slc17a7, Kcnq2, Kifc2, Matk, Sh3rf1, Faah, Hpca,
Matn2, Pnma2, Epha4, B3gat1, Bcl11b, Epn1, Ptprn, Gpr26, Atp6v0e2, Caly, Scarb1, Stoml1, Kcnab2, Slc7a4, Ramp1, Dgat2, Arc, Stk32c, Cck, Mpp2, Spata2l, Ak5, Nrp2, Rin1, Brk1,
Dact3, Olfml2b, Mical2, Lmo4, Gpc5, Limd2, Mt3, Stum, Agap2, Kctd4, Ctxnd1, Gmpr, Lrrc7, Chchd6, Tmem132b, Septin9, Epha6, Thra, Fezf2, Kifc3, Eri3, Mtch1, Chrm1, Cnih3, Tenm3,
Ptprn2, Rps12, Cx3cl1, Ncdn, Cpne6, Tmem151a, Arnt2, Lrrtm1, D430019H16Rik, Pkig, Ppm1e, Nr3c2, Cpne4, Arhgap39, Pld3, Hs3st4, Cyp46a1, Pdgfb, Hspbp1, Akap5, Lypd1, Slitrk5, Rimbp2, Arf3, Rab6b,
Rap2b, Svop, Ctxn1, Ywhag, Gda, Psd, Arhgap33, Arpc3, Dmtn, Neurl1a, Rhbdl1, Junb, Dlx1, Arhgef4, Add2, Fbxl16, Chd5, Cdkl2, Guk1, Adcy2, Gabarapl1, Pkp2, Cspg5, Nsg2, Grm7,
Nat14, Kcnj4, Vgf, Clstn2, Cracdl, Orai2, Sema6b, Arhgef17, Prkar1b, Cbarp, Wipf3, Unc5a, Scn3b, Dkk3, Ddn, Strn4, Mast3, Acsl5, Hpcal4, Rnf157, Fgf13, Shisa7, Actr3b, Slitrk3, Fam163b,
Snca, Prr7, Syt16, Chn1, Galnt18, Lin7b, St6galnac5, Mmd, 2900026A02Rik, Ly6h, Lrfn2, Begain, Kctd13, Rasal1, Fbxo31, Fam131a, Syt5, Celf5, Plekhg5, Wasf1, Tmem179, Mal2, Syngr3, Ildr2, Ptpn5,
Nrgn, Prickle2, Icam5, Entrep2, Wfs1, Gng7, Cacng8, Tmem121b, Dlgap2, Slc24a4, Kcnh3, Tamalin, Pou3f1, Lrrc73, Gfra4, Il34, Pex5l, Kcnq5, Mmp17, Rgs14, Mpped1, Elfn2, Dact2, Rasgef1a, Rasgrp1

Down-regulated or lower (250):
6430571L13Rik, Abhd17b, Ablim1, Adam10, Adam22, Adamts18, AF529169, Afap1l2, Akap7, Alms1, Als2, Ank1, Ankrd12, Appl2, Arhgap5, Arhgef33, Arid4b, Arl4a, Asph, Atl2, Atp2a3, B3gnt5, Bicd1, Brpf1, Btbd3,
Btg1, Ca8, Cacng2, Cadps2, Calb1, Camk2d, Cbln1, Ccar1, Ccnl1, Cdc42bpg, Cdh18, Cdh22, Cdh7, Cdkn1b, Cep126, Cep76, Cerk, Chd7, Chn2, Chpt1, Cntn2, Creb1, Csde1, Ctbp2, Dach1,
Dact1, Ddx3y, Dek, Dennd11, Dennd1b, Dip2b, Dipk2a, Dixdc1, Dpp10, Dpy19l4, Ebf1, Eif2s3y, Elavl4, Epb41, Epb41l4b, Eps8, Esrrg, Fam107a, Fam13a, Fat1, Fem1c, Fgd4, Fgf14, Fnbp1, Foxn2,
Foxo3, Fut9, Gab1, Gabpb2, Gabra1, Galnt13, Galnt15, Galnt7, Gdf10, Glce, GM11518, Gm28661, Gm38393, Gm42785, Gm42927, Gm45038, Gm45062, Gng13, Gprc5c, Gria4, Grid2, Grik2, Grm1, Grm4, H3f3a,
H3f3b, Hif1a, Hook3, Id2, Igsf10, Il16, Il20rb, Inpp5a, Rif1, Itpr1, Jarid2, Jmjd1c, Kat2b, Kcna1, Kcng4, Kcnj12, Kcnk3, Kdm5d, Khnyn, Kif13a, Kitl, Ktn1, LHFP, Lin7a, Lnpep,
Lrch2, Lrrtm3, Lurap1, Luzp2, Map3k1, Marchf7, Mbtd1, Mcc, Med13, Megf11, Meis1, Mga, Mindy2, Mmp24, Mpp7, Msi2, mt-Nd3, Mtcl1, Mtcl2, Mterf3, Mtss1, Mtus1, Mybpc3, Myt1, Nae1,
Neurod1, Nfia, Nfib, Nova1, Nrk, Ntn4, Olfm3, Optn, Pan3, Pax6, Pde3a, Pde5a, Pds5a, Peli2, Phip, Pik3ca, Pik3r3, Pkib, Plcb4, Pld5, Plekhd1, Pogk, Ppp1r16b, Prune2, Ptch1,
Ptpn4, Ptprr, Pvalb, Reep3, Rgl3, Rgs8, Rassf4, Rnf152, Rock1, Rora, Rps6ka3, Rps6ka5, Rsbn1, Rsbn1l, Sbk1, Scd3, Sla, Septin4, Sgpp2, Shf, Sirt1, Slc22a4, Slc38a1, Slc43a2, Slc4a4,
Smc3, Smc4, Sp4, Spag5, Stag1, Stag2, Steap2, Stk17b, Strip2, Strn3, Styx-ps, Suz12, Syt2, Syt4, Syt9, Tbc1d4, Tcf12, Tenm1, Tfap2b, Timp4, Tmpo, Tmtc2, Trmt9b, Trp53inp1, Tshz1,
Ttll5, Ttyh2, Tulp4, U2surp, Ube3a, Ubxn7, Unc13c, Unc5c, Usp3, Uty, Vezf1, Washc2, Washc4, Zbtb46, Zfand5, Zfp292, Zfp329, Zfp397, Zfp521, Zfp760, Zfx, Zic1, Zic2, Zic4, Zic5
